GSE248858 4 V 7 TCPOBOP MOUSE
Mus musculus, Enrichr library RummaGEO DrugPerturbations 2025

Study: GSE248858
Set type: genes differentially expressed after treatment with a drug or compound
Resource: https://rummageo.com/

Up-regulated or higher (896):
Cnpy2, Cyb5r3, Ndrg1, Tbck, Fkbp1a, Cdc42bpa, Rab2a, Maged2, Pde4d, Plekhf2, Erg, Rnf11, Pimreg, Pigh, Atp5mc3, Ethe1, Skp1, Fth1, Ppa2, Atox1, Malsu1, Cenpb, Zc3hc1, Ism1, Cfap20dc,
Ppp3ca, Pcbd2, Glrx5, Casp3, Tmem271rt, Mbd2, Spdl1, Bok, Tnfrsf19, Lama2, Nipal3, Sdf4, Ppia, Rps3a1, Rpl19, Antxr1, Pcna, Supt4a, Gpx7, Ckap2l, Efcab14, Pygl, Uchl5, Cript, Mrrf,
Vcp, Cnbp, Iftap, Nceh1, Bag1, Lsm10, Hadhb, Atp6v1h, Ywhah, Pef1, Mtap, Rab14, Ccdc120, Arpp19, Agxt, Gadd45b, Rnf115, Ckap5, Ugp2, Bub1b, Strap, Rras2, Thnsl2, Slc10a1, Hmox2,
Col3a1, Josd1, Sod2, Ech1, Snx24, Psmb3, Pdzk1, Rps11, Sptssa, H1f2, Cmas, Psmc6, Cd82, Aldh8a1, Ndufs4, Lonp1, Asrgl1, Kif20b, Tbcc, Hmgn1, Cfl1, Rarres2, Xdh, Erc2, Fdx1,
Rpl24, Stambp, Stbd1, Cdkn1c, Prdx2, Col1a2, Ctnnd1, Snx3, Samm50, Dek, Naxe, Eif3i, Bphl, Fabp1, Ndufa12, Jkamp, Ccni, Dazl, Fzd10, Galnt9, Atxn7l3b, Tpm1, Pik3cb, Sec62, Eif3h,
Rell1, Dmrtb1, Hacd1, Ciao2a, Cab39, Phlpp1, Mvp, Timcc, Oxct1, Smpd3, Arpc3, Pdha1, Dynlt3, Ptp4a1, Hnrnpa0, Gdi2, Adamts2, Calm1, Leprotl1, Micos13, Ndufv2, Mrpl50, Ywhae, Gamt, Psmg1,
Mip, Mkrn2os, Rtn3, Vdac2, Chmp2b, Colec12, Umps, Decr1, Pdcd6, Atp2b2, Atp5po, Ca2, Ttc33, Psmb4, Slc13a3, Atxn10, Ca8, Coa6, Cdc42, Bri3, Psma5, Gapdh, Mkrn1, Tfcp2l1, Fbln5,
Pgam1, Arg2, Hexb, Zfyve9, Ywhab, Sdcbp, Frzb, Gabarapl1, Edf1, Prss22, Syt14, Apoo, Cstb, Zfp706, Mrps18c, Cldn23, Meig1, Chst7, Bdh1, Aimp1, Bnip3l, Pex7, Tprg1l, Acaa2, Patj,
Natd1, Cops4, Arfip1, Bdkrb2, Rab5a, Amot, Bloc1s1, Hmgcs2, Mxi1, Trpt1, Glod4, Alg14, Ccny, Iars2, Smco4, Dnajc30, Arhgef7, Ube2g1, Rpl7a, Yipf1, Atp5pf, Znrf2, Alg5, Naa38, Cd47,
Psmb7, Chic2, Thap11, Pgk1, Rhou, Ndufa10, Abhd6, Rhbdd2, Commd1, Timm17b, Nedd9, Naglu, Hint1, Csnk1g3, Fmnl2, Mrpl49, Vps36, Chchd3, EIF2S3, Rab5if, Dera, Gnas, Pir, Lrrc20, Angpt2,
Gcc2, Btf3, Cwc15, Timp3, Anp32a, Rpl23, Prom1, Park7, Tmem71, Art4, Rhoa, Pgap2, Nup205, Rpl11, Igbp1, St13, Cnmd, Phax, Dym, Kat2b, Clcf1, Mal2, Racgap1, Atp5f1c, Anxa5,
Atr, Anxa4, Ppp1r11, Mycbp, Dpt, Cdk1, Gins4, Prr5, Rps25, Leprot, Mrpl1, Tomm7, Nadk, Phf3, Gdf15, Sms, Igsf10, Rpl17, Larp1b, Eda2r, Prdx5, Gtf2h5, Afmid, Abcb11, Acp1,
Cblc, ADH1C, Mmrn1, Dynlrb1, Tmem192, Rarb, Serbp1, Krt8, Ythdf2, Pard3b, Sucla2, Lratd1, Aldh4a1, Chmp5, Hibadh, Ccdc122, Atp5f1b, Sqstm1, Dclk3, Troap, Usp43, Ramac, Clec14a, Fam174a, Myo9a,
Mrpl44, Pomp, Sumo2, Cmtm8, Actr3, Exoc4, S100a8, Rpl6, Mrpl46, Thoc3, Cast, Snrpn, Tax1bp1, Ndufb6, Gucy2c, Rpa1, Nfe2l3, Mms22l, Atp6v0e, Aamdc, Mrpl28, Grin2d, Dstn, Psmc1, Coxfa4,
Ccnb1, Smc4, Rdh14, Mtln, Eif6, Lamtor1, Ormdl3, Tcf7l2, Hsbp1, Arhgap11a, Rer1, Galk1, Hspd1, Gypc, Nckap1, Slc5a1, Enox2, Plekhf1, Bcl2l14, Slc13a2, Gcat, Akap9, Col14a1, Tmem176a, Ntn4,
Rac1, Pdlim5, Arpc1a, Eef1akmt1, Ppp6c, Eef1a1, Ywhaq, Fzr1, Ckap2, Psmb2, Rala, Dapk2, Eid1, Spg21, Ppp2r1a, Hnrnpab, Cryz, Sparc, Lpl, Ndufb3, Psmd12, Cdkn2d, Mdh2, Vdac3, Rpl36al,
Trib3, Phkb, Ddx10, Aqp11, Uqcrc2, Gabarapl2, Dhrs7, Chaf1b, Cox4i1, Slc48a1, Mdfic, Blm, Slc25a20, Cpt2, Qtman, Agtpbp1, Gprin3, Uqcrfs1, Dyrk2, Adhfe1, Rad21, Ccdc91, Gna12, Fez2, Pcbd1,
Arpc2, Adipor1, Endod1, Mmadhc, Abhd17a, Rgs7, Maob, Vps26a, Lactb, Chchd2, Slc15a5, Prss8, Pou2af3, Rps4x, Psma2, Dnajc19, Egln3, Elf1, Pcdh18, Ect2, Rab11a, Col16a1, Psmd10, Tgds, Tsn,
Fzd8, Gsto1, Gstt1, Igfbp7, Atp6v1d, Rab21, Glrx, Smim10l1, Ginm1, Hat1, Txndc17, Krt23, Slc25a5, Fam171a1, Hsd17b2, Ndufa9, Hdgf, Ptges, Arfgef1, Elovl1, Yif1a, Synj2, Idh2, Mfge8, Sugct,
Morc3, Immp1l, Xirp1, Socs6, Tspo, Sub1, P2rx4, Prdx1, Pfdn1, Atp5pd, Kmt5a, Ghitm, Adss1, Srd5a1, Sar1b, Pepd, Epm2a, Snw1, Tor1a, Timm8a1, Hadha, Pdgfa, Agpat5, Ormdl1, Dnaja3,
Sdhc, Suclg1, Krcc1, Atp5mj, Suz12, Krt18, Plin3, Htr2a, Uqcrc1, Ube2a, H3-3A, Mtch2, Coa5, Fgd1, Rps23, Smc2, Gpx4, Npm1, Ppic, Nhp2, H3-3B, Ppp2r5c, Plcb1, Irf2, Tc2n,
Uqcc1, Ak3, Cyp39a1, Tceal9, Mmp12, Klhl4, Cebpzos, Rps3, Tlr2, Abhd17c, Pla2g12a, Cetn2, Cpped1, Atf1, Rps15a, Echdc1, Gng11, Nmral1, Nrg1, Ufc1, Rps6, Anxa7, Nudt4, Ddt, Mipep,
Cox5a, Tmem205, Csnk2a1, Tmem9b, Txn1, Gpx1, Blmh, Hacd2, Gpd2, S100a1, Ubxn1, BOD1L1, Lhx6, Echs1, Gatd3a, Gpnmb, Cct7, Cfdp1, Rest, Ndufaf5, Atp5f1a, Naca, Atg7, Nek7, Limch1,
Ogfod3, Ndufb9, Tbca, Rbbp7, Tvp23b, Etfa, Fndc5, Dctpp1, Dipk1a, Idh1, Mtpn, Sdhd, Mycl, Gpd1l, Utp3, Vps35l, Khk, Arhgap36, Sqor, Rpl8, Fars2, Clic1, Ropn1l, Chmp3, Vps26c,
Cbx3, Denr, Lect2, Shoc2, Katna1, Ppp3r1, Lamtor2, Dusp16, Calm3, Hmgcl, Anxa2, Ccn4, Tex264, Nebl, Cox6b1, Col12a1, Tmcc3, Srxn1, Sdhb, Pgrmc1, Akr1a1, Ube2e3, Myl9, Slc25a11, Ppp2ca,
Prkaca, Pink1, Galk2, Tmem70, Ppp1r16b, Etfb, Hmgn5, Nhsl3, Eif1ax, Fbxo25, Ubl3, Sidt1, Dazap2, Cops6, Igfbp3, Rps27l, Grb14, Sephs2, Dock8, Sumo1, Clta, Fbxo21, Cab39l, Ndufs8, Psmb1,
Ptch2, Sgpp2, Ndufa6, Chchd10, Psmf1, Abcc3, Por, Ybx3, Pbrm1, Hprt1, Ost4, Txnl4a, Adh5, Drc8, Tpi1, Sytl5, Sult1a1, Ap2b1, Tpm4, Spon2, Rsu1, Msra, Ddx59, Mrpl16, Clu,
Atp6v1a, Sod3, Cpxm1, Vapa, Ncapg2, Agmo, Mob3b, Rnd3, Slc23a2, Fbxo36, Ube2z, Sco1, Snap29, Lrtm1, Sorcs3, Fam107b, Vldlr, Mcee, Cops5, Galm, Rfk, Ube2l3, Fst, Pik3ca, Rock1,
Tkfc, Nnt, Rnf7, Tmem242, Fyb2, Polr2m, Odc1, Nucleolin, Fgd4, H2ap, Cox7a2l, Ptges3, Rpl4, Pigk, Rwdd1, Pdp1, Sod1, Ptgr3, Ubqln2, Dpys, Cop1, Rpl27a, Ndufa8, Nkap, Bcap31,
Stxbp3, Hebp1, Cyb5a, Atp5pb, Bckdhb, Rbp1, Washc3, Tmem176b, Enc1, Zbtb42, Asdurf, Ptp4a2, Ca3, Ndufv3, Fbxl5, Tufm, Psma1, Tmprss7, Pnliprp1, Acadl, Nherf1, Macroh2a2, Gsr, Col5a2, Gnai3,
Col1a1, Nudt14, Emc2, C1qbp, Nphp1, Sox4, Ap3b1, Tfam, Ndufs5, Mospd1, Ube2h, Nudt21, Cenpe, Vps41, Glrx3, Immp2l, Csrp3, Aph1b, Tgfbr2, Psma7, Esd, Wwc2, Mrpl39, Rad50, Mdh1,
Gbe1, Pdk2, Tollip, Pbk, Gabarap, Ncor1, Eci1, Immt, Sdha, Maff, Thap4, Fam110c, Rsrc1, Ifnar2, FTL, Scamp1, Grpel1, Kars1, Bmp8b, Pdhb, Lamp5, Abcc4, Rab1b, Smim45, Palmd,
Capza2, Tie1, Rpe, Ndufa5, Hsd17b4, Rps14, Prep, Aldob, Rab7, Vapb, Depdc7, Ccnd1, Cenpk, Suclg2, Cfap69, Mrgpre, Syt1, Smim7, Cd36, Gna14, Dram2, Mrps28, Mrps35, Rock2, Calm2, Prdx3,
Prdm14, Jazf1, Psma4, Ctnna1, Dhfr, Hmgb1, Pja1, Tm2d1, Vdac1, Cntln, Uqcrb, Hrk, C3ar1, Nubpl, Syap1, Slc6a5, Atp5mk, Jak2, SGO2, Ncald, Nudt19, Pals2, Ilrun, Adk, Serpina6,
Etf1, Otc, Kdg4, Rps27a, Hibch, Kdsr, Sugt1, Crip2, Smarca2, Dars1, Cmpk1, Btbd1, Rragc, Zdhhc6, Stmn1, Vti1b, Hadh, Rpl23a, Cdkn2c, Ybx1, Agl, Sfr1, Cdc42se2, Rpl14, Abcd3,
Sesn3, Epha3, Nedd4, Eef2, Cdo1, Micu1, Podn, Eif3m, E2f2, Arpc5, Apool, Mknk2, Ube2r2, Psma6, S100a10, Psmd1, Tacr1, Rpl7, Rnf10, Apoa4

Down-regulated or lower (440):
A1bg, Accs, Adat1, Adgrd1, Adpgk, Aifm3, Airim, Ajm1, Alkbh2, Ampd2, Ankrd10, Ap4m1, Araf, Arap1, Arhgef19, Arid3b, Arl2, Aspdh, Atf4, Atp11a, Atp9b, Atxn2l, B4galt7, Baiap3, Baz2a,
Bcam, Bcat2, Bicra, Bmp1, Brpf1, Bst1, C1s1, Cacna2d2, Camkk2, Camkv, Camta1, Cant1, Cars1, Cars2, Cbfa2t3, Ccdc134, Ccdc137, Ccdc157, Ccdc159, Ccdc9, Cckar, Cd200, Cd2bp2, Cdh7, Cdk16,
Cenatac, Cep85, Cep97, Chd3, Chpf2, Chrd, Cic, Ciz1, Clcn2, Cldn14, Cldnd2, Clk3, Cntnap3, Cog3, Coil, Col26a1, Col27a1, Cpsf4, Cpsf7, Crb1, Crb2, Csf1, Csf3r, Ctcfl, Cxcr2,
Daam2, Dand5, Ddx20, Dhrs11, Dhx30, Dna2, Dnaaf8, Dnah17, Dnajb5, Dnajc4, Dnhd1, Dock5, Dolpp1, Dot1l, Dph1, Dph7, Dstyk, Dtymk, Dus3l, Dvl2, Dync1i1, E4f1, Eif4g3, Ell, Emx1,
Endov, Eogt, Nbl1, Ercc4, Ercc6, Esrp2, Ewsr1, Fam163a, Farp1, Fastk, Fbxl18, Fgfr4, Fgl1, Fhip2b, Fndc4, Foxp4, Fuz, Gdi1, Gigyf1, Gigyf2, Gmeb2, Got1l1, Gpr88, Gprasp2, Grik3,
Grin1, Grip2, Gripap1, Gtf3c5, Gys1, Hars2, Hdac3, Hdgfl2, Helz2, Hgfac, Hip1r, Hirip3, Hmcn2, Hnf1a, Hoxa3, Hoxb3, Hps5, Hsd3b7, Hspa12a, Hyal1, Iffo1, Ino80, Iqcn, Irak1bp1, Isca2,
Isyna1, Itga5, Itga7, Itih3, Jak3, Kcnc3, Kdm3b, Kdm6b, Khsrp, Kif5a, Kifc2, Kmt2a, Kmt2b, Kyat1, L3mbtl4, Lamc3, Lamtor3, Leng8, Letmd1, Lins1, Lmo4, Lrch4, Lrrc45, Lrrc73, Lrwd1,
Lvrn, Lyzl6, Lztr1, Magel2, Man2c1, Manba, Map2k7, Map3k3, Map4k2, Mapkbp1, Mark2, Mast1, Matcap1, Mbd6, Mdn1, Med1, Med12, Med24, Mief1, Mief2, Mif4gd, Mknk1, Mlst8, Mlxipl, MORC2,
Morn4, Mpi, Mprip, Mroh6, Mrpl4, Mms19, Mtus2, Muc2, Mvd, Mxd1, Myo19, Myrf, Nab2, Ncoa5, Ndor1, Ndst2, Neil1, Nfrkb, Nhej1, Niban3, Nisch, Nkd1, Nlgn2, Nnat, Npepl1,
Nr1i3, Nrbp2, Nt5dc3, Nuggc, Nup42, Ocel1, Olfm1, Or10c1, Or13d1, Or52h1, Pabpn1, Pacs2, Palm, Parp2, Parp3, Pced1a, Pcyt2, Pdpn, Peds1, Pfkfb2, Pfkfb4, Pgs1, Phf12, Pi4k2a, Pick1,
Pidd1, Pierce1, Pigo, Pipox, Plcb3, Plekha6, Plin4, Plppr3, Plxna1, Plxnb1, Pnkp, Pnpla6, Poglut2, Pogz, POM121C, Ppip5k1, Prdm9, Preb, Prickle3, Prkab1, Prodh2, Proser1, Prph, Pwwp3a, Pym1,
Qrich1, Rab39b, Rabggta, Rad52, Rad9a, Rai14, Raph1, Rarg, Rasgrp2, Rasgrp4, Raver1, Rbm28, Rcc1, Recql5, REN, Rexo1, Rexo2, Rexo4, Rfc2, Rfx1, Rgl3, Rhbdl1, Rilp, Ring1, Riok1,
Ripor3, Ripply3, Rmc1, Rmnd5b, Rnase12, Rnf123, Rnf20, Rps18, Rrp1b, Rspo1, Rtel1, Rusc2, Sall1, Sars2, Sav1, Sbno2, Scaf4, Scnn1a, Sec24c, Sema4c, Senp1, Setd1a, Sf3a1, Sf3a2, Sf3b1,
Sgsm2, Sh3gl2, Sharpin, Sirt4, Sirt7, Slc12a3, Slc12a7, Slc13a5, Slc16a11, Slc25a22, Slc25a28, Slc25a43, Slc26a11, Slc27a3, Slc28a1, Slc35a4, Slc35e3, Slc38a3, Slc9a1, Slx9, Smg5, Snap25, Snap91, Snapc4, Snrnp70,
Snx11, Socs3, Sox30, Spdya, Speg, Srcap, Srms, Srrm2, Srrm4, Stap2, Stat2, Stk16, Stk38, Stk4, Stkld1, Stx11, Stx1a, Sugp2, Syngap1, Taf1, Tbc1d22b, Tcf25, Tcf7l1, Tead1, Tenm1,
Thpo, Tigd3, Timp1, Tle2, Tmc8, Tmem150a, Tmem181a, Tmem186, Tmem201, Tmem268, Tmem82, Tmod4, Tnfrsf4, Tnip2, Tnnc1, Tnpo2, Top3b, Trarg1, Trim3, Trim41, Tsacc, Tshz2, Tti2, Ttll11, Tubgcp3,
Twnk, Ubap1l, Ubqln4, Ubr2, Ulk3, Urb1, Vamp2, Vegfa, Vps16, Vps33b, Vsig10l, Vwa3b, Wdcp, Wdr24, Wdr54, Wdr62, Wnt2b, Wnt4, Xkr6, Yars1, Yju2b, Zbtb40, Zbtb46, Zc3h18, Zcwpw1,
Zfhx2, Zfp263, Zfp335, Zfp346, Zfp410, Zfp513, Zfp692, Zfp746, Zgpat, ZNF213, ZNF384, ZNF777, Zscan22, Zswim8, Zyx
